Organism: Homo sapiens
Source: Harmonizome dataset LINCS L1000 CMAP CRISPR Knockout Consensus Signatures
Set type: gene perturbation
Association: gene-gene associations by differential expression of gene A following perturbation of gene B
Measurement: gene expression by L1000 assay

Increased expression (249):
RPS4Y1, CXCL14, OXA1L, PIN1, TNC, EIF1AY, CA12, TBC1D31, KDM5D, PTGER4, PLCB1, APOD, ADGRL2, MACF1, APH1A, UBR7, NDRG2, CTSZ, XPO7, FAR2, DDX3Y, CELF2, NRCAM, FBL, PRKCA,
GYPC, MAP2K6, NES, SYNE3, TSPYL5, CRABP2, ILF2, RUBCNL, ZIC1, ATP8A1, IMPDH2, DNAJC10, YBX3, ARID5B, TCN1, CHD7, RPL36, NETO2, TBC1D4, ZNF266, HEATR1, CRABP1, CKAP4, S100A7, EIF3M,
ABCB1, PRKD3, PWP1, THSD7A, AUTS2, GDI2, UBE2S, EHHADH, CXCL5, GATAD2A, DST, ZBTB16, FKBP5, FAM30A, GPM6A, RIOX2, PRC1, TARBP1, LTA4H, USP9Y, CENPE, TACSTD2, PPIB, GAP43, HAUS4,
KBTBD11, NOP56, TUBB2A, RBMX, ZNF22, RRS1, MAN1C1, BCL11A, UBE2J1, DERA, CXCL1, TCF4, INTS3, MUC2, ZC2HC1A, ATP6V0E2, TMEM176A, NMT2, NUCKS1, PMS1, MELK, RPA2, ANXA6, PRTN3, EEF1D,
NDUFS2, DEFA5, SORL1, FGB, TUBB3, ZMIZ1, ZNF331, FSD1, AKT3, MAGEA3, EIF3K, SALL1, PTN, FCGBP, SSR2, SF3A2, ATP5MC2, PDHX, ELP1, SNRPA, KRT14, KIF21B, DDR2, EMX2, NVL,
NBPF10, TUBB4B, VPS72, LSM5, RNF130, S100A9, PAMR1, ZFP36L2, CLNS1A, PMP2, ACP6, EFEMP1, RARRES1, RCAN1, PNMA2, BAALC, DYRK3, CAPRIN1, AGPAT5, AHNAK, FAM184A, HNRNPUL1, DBF4, GTPBP4, DEDD,
HNRNPA0, AGTPBP1, PGAP1, WDR37, SNHG14, MAP9, KIF1B, PTGER2, ECI2, SMARCD2, TP53I3, SGPP1, KHDRBS3, HOXB6, DZANK1, CHGB, LGR5, PKIA, VWA8, THOC1, IGFBP1, CLDN10, CDO1, EIF3F, MIA3,
FLT3, PBX3, MAP3K5, FAM171A1, UFC1, TUBA1A, CDC123, TBC1D16, TARDBP, SPA17, MFNG, LRRC49, IRAK3, IDH3B, NUSAP1, DYRK4, CLCA1, CTNNA2, MAPKAPK2, HNRNPA1, HMGB2, EFNA5, DACH1, LEPR, PFDN5,
DNAAF2, UCK2, TMED9, ECPAS, TCF12, CHI3L1, SLC15A2, PSAT1, ABCA6, PRPF4, TCTN2, PUF60, SMC6, IL27RA, CDHR1, CXCL6, ANGPT1, SRPX, FMO3, CEP15, NPM3, EXOC5, TSEN2, ZNF337, UBE2L6,
EIF3G, NHS, SSRP1, POLR3B, TUBB2B, RIMS3, LARP4B, FCMR, TMX4, NUP205, PSMB5, MYO5A, RFTN1, CCNB1IP1, ARHGEF6, KCTD12, NOVA1, POLR1E, FKTN, SLC25A14, SNRNP70, ARHGAP32, BBOX1, FEZ1

Decreased expression (250):
EIF5A, LYZ, DNAJA3, IFI6, MAFB, PHLDA1, S100P, AMIGO2, ISG15, THBS1, TIMP3, GPRC5A, DUSP5, BIRC2, FN1, NXN, ATP6V1D, LYPLA1, TBC1D9, NPY1R, DLK1, CEACAM6, COL11A1, EPCAM, CCNG2,
SAT1, COL15A1, TNNT1, ANXA3, COL6A3, SPARCL1, TNFSF10, CILP, CRIP1, SERPINA1, CDKN2A, ANKMY2, PEG3, VDAC1, KCNE4, CITED2, TCEAL9, TM4SF1, S100A4, CXCL13, BIRC3, COL4A2, MMP9, AGR2, SERPINB5,
ADM, IFIT1, EZR, FGFR3, CYBB, LY6E, PDLIM3, DYNLT3, TSPAN13, TSPAN31, KRT17, MICAL2, SULT1A1, DNAJC15, COX7A1, DHRS2, STC2, XIC, CAV2, CDKN1A, GSTA1, IFI30, MB, SCAND1, APOBEC3B,
SOWAHC, CPM, BIK, CALD1, YAP1, FILIP1L, TYROBP, ENPP1, CASP10, LUM, ATP8B1, COL3A1, DCPH1, AQP1, MET, DNAJC12, MXRA7, AHR, SCUBE2, ARL6IP1, IL18, ENOPH1, COL10A1, CHST15, DSG2,
COX7B, AVPI1, AZGP1, IFIT3, RBM47, PRKCZ, TIMP1, PCSK6, CTSA, CCNA2, ACTA1, HMGCS2, CLDN4, CASP7, CA2, GUSBP3, CAV1, LDB3, KYNU, CKM, PPP1R3C, MAGT1, ITPR3, COL5A1, GSTO1,
LYPD1, GLS, LCN2, SNAI2, ECM1, PIGP, REEP1, SPR, ATP2A3, ITM2B, GBP1, CHMP5, TSC22D1, ANO1, MALL, TLE2, FXYD3, ETNK1, SHTN1, F13A1, CXCL10, PTGIS, OAS1, HMGCS1, MIR22HG,
SELENOP, VAMP8, ADCY9, SCNN1A, SULT1A2, LBH, SPINK1, KCNK3, CD86, HSPB7, HSD17B2, PRSS8, LIMCH1, SORBS2, CADM1, EPHX1, LPAR6, RSAD2, HPSE, GRB7, CTSV, TNS3, KLHL9, CLU, ABCC5,
LGALS2, CLDN7, QKI, HEPH, ATP6V1C1, ANXA2, GTF2H5, COL2A1, SDF4, LGALS3BP, THBS4, TNFAIP2, UPP1, TSPAN1, TSPAN12, GLIPR1, MXI1, PLS1, POSTN, ANXA10, RTN2, RAB9A, KRT18, RHOD, RAP2A,
RHOB, OAS3, MBNL2, GPRC5C, GTF2B, IL1RN, WFDC1, MCAM, NDFIP1, CTSL, NUPR1, TGFB1, AK4, PNMA1, LDB2, TDP2, MTCL1, ACP5, PTP4A3, COL1A2, BZW2, PLAAT3, TSKU, CGA, APOA1,
PLXNB2, GDPD3, ADAT1, CPB1, DDX42, COX17, ARHGAP29, IGFBP5, MYRF, HPRT1, FUCA1, ZNF264, TMEM70, BCL2L1, ADD3, CDKN1C, STEAP1, CFB, ATP6V1G1, PTP4A1, CDS1, ZBTB35, MITF, NIBAN1, TRAPPC3

Gene list: FOXQ1
Link: https://ncbi.nlm.nih.gov/gene/94234
